Organism: Homo sapiens
Source: Enrichr library L1000 Kinase and GPCR Perturbations
Set type: genes differentially expressed after knockdown, knockout, mutation or overexpression of the named gene
Resource: https://clue.io/

Up-regulated or higher (300):
ABHD10, ABRAXAS2, ADAM18, ADRA1B, AGAP2, ALDOC, ANGPT4, AP2S1, APOL1, APOL2, ARMH3, ARPIN, ASMTL-AS1, ASPSCR1, ATP5PD, ATXN7L3B, B4GALT6, B9D1, B9D2, BAZ2A, BCL2L10, BCO1, BIRC7, BMS1, BRF1,
BTN2A1, CACNA1B, CALY, CBFA2T2, CBX8, CCDC177, CCDC85B, CCN6, CCNK, CCNP, CCT4, CD5L, CDH20, CDK20, CDT1, CEP72, CHEK2, CHRNA6, CLDN11, CLEC16A, CLXN, CMKLR2, COQ6, CPNE1, CR1,
CRACDL, CSTA, CSTF1, DCAF4, DDAH1, DDX51, DEFA6, DENND5B, DGKE, DGKQ, DHODH, DHX34, DLGAP1, DNAAF1, DNAI2, DNASE2, DOCK5, DTNA, DYRK1A, ECT2, EDEM1, EDRF1, EIF5A2, ELF4, ELL,
ELOVL5, ELP6, ENOPH1, EPHA1, EPM2A, EPO, ERH, ERN2, EXD3, EXOG, FAAP24, FAM204A, FAM76A, FASTKD4, FBXL15, FBXO5, FDXR, FGF22, FKBP6, FOXD3, FUT5, GBF1, GCGR, GDF11, GGCX,
GID8, GJB3, GLB1, GLP1R, GNG13, GNG7, GOLGA5, GOLGA8G, GPR135, GSTK1, GSTZ1, GTPBP1, H3C3, HAUS6, HCG9, HCP5, HDAC3, HESX1, HGC6.3, HMGN5, HNRNPD, HNRNPR, HTR7, IFIT5, IFNA6,
IKBKG, IL22, INCENP, INPP5D, INTS5, IRAK4, ISG20, KCNG1, KCNJ3, KCNK13, KDM3A, KIAA0485, KLHL11, KRT35, LAG3, LBP, LCN1, LMTK2, LOC100129648, LOC441204, LOXL2, LUZP2, LY6G5C, MAP3K20, MAX,
MBP, MCF2, MCM10, MCM2, MECR, MLYCD, MON2, MORN1, MR1, MYBBP1A, NAGLU, NCAPH2, NCOA3, NDST2, NDUFB6, NDUFV1, NEU2, NEUROG3, NFATC2IP, NFKB2, NFS1, NMI, NOL10, NOP14, NPEPL1,
NR5A1, NSMCE4A, OGFR, OSBPL7, OSGIN2, OTUD7B, P4HB, PCIF1, PDCD1, PDCD6, PDIA2, PDZD2, PGS1, PIGT, PIN1P1, PIP5K1A, PITPNM3, PKD2L2, PKNOX1, PLOD2, PML, PNLIP, POLR1F, POLR2A, POLRMT,
PPIA, PPIAL4A, PPIP5K1, PPP2R2D, PRR34, PSTPIP1, PTPN2, RAB26, RAB35, RAD51, RAD51B, RALY, RBBP6, RBM10, RBM19, RBMXL2, RFX1, RNF17, RNF216, RPIA, RPL13A, RPL19, RPL21, RPL30, RPL32,
RPL37, RPL41, RPL7, RPS17, RPS18, RPS20, RPS6KB1, RRAGB, RTEL1, S1PR2, S1PR4, SECTM1, SELL, SERPINB3, SERPINB4, SHBG, SLC35A2, SLCO1A2, SON, SP140L, SSTR1, STAT1, STAU1, STX6, SYT12,
TAS2R14, TBC1D10B, TBL3, TBX1, TCFL5, TCOF1, THAP3, TLX3, TMPRSS11D, TMPRSS15, TNIP2, TNIP3, TOP3A, TPRA1, TPT1, TRAF2, TRAIP, TRIM14, TRMU, TRPC3, TTLL12, TTLL5, TUBAL3, TUBGCP2, UBQLN4,
UGT2A3, UNC119, USP18, USP7, UXT, WDR25, WDR3, WNT5A, WRAP53, WSB1, WWP2, XAB2, XRCC6, ZBED8, ZBP1, ZC3HAV1, ZMYND10, ZNF205, ZNF274, ZNF277, ZNF280B, ZNF76, ZNF79, ZNF84, ZZEF1

Down-regulated or lower (300):
LOC100505870, DIAPH3, ZBTB5, EFS, NEUROG2, SIRT1, ARHGEF10L, CRY2, ALG8, TSPY1, MS4A1, LGALS1, ZNF391, SCN2B, B4GALT2, FSD1, RARRES1, SELP, LDB3, TCP10L3, MIR622, ELAC1, DDAH2, SLC4A3, SMCP,
MAP3K12, TUBGCP4, QRICH1, NKAPD1, CLCN6, PAFAH2, PEX19, TUBB2B, NAALADL1, TMF1, AGFG1, MAFF, PDPK1, HMGB1, ITGAE, DISC1, JUND, PBX2, OAZ3, TRPM8, GATAD2A, ADH7, NEDD4L, ZW10, CARD10,
TAAR2, MS4A5, KCNAB1, CAMSAP1, SERPINB7, OS9, TFDP3, NTSR1, ASH1L, HTR3B, CYP7B1, SLCO2A1, EMCN, ELP4, TADA3, EMC3, POLR3K, RAB7A, ZNF813, RNF111, OR2F1, LOC284244, RFX2, HTR3A, NEK3,
GHSR, ZNF667, RUNX2, TLR5, TBL1Y, EEF1G, ADARB1, AKAP5, OTUD3, GSN-AS1, SQSTM1, AZGP1P1, NACA, MCM3AP-AS1, ESR1, TTPA, PRKCQ, DOC2B, OR12D2, ZNF609, TXNRD3, ALOX12P2, LOC100507284, TMED7, GSTA1,
MICAL2, MTMR9, NHLH1, CD44, CEP104, PLEKHH3, FAM107A, LILRA1, WNT6, SIK2, EGF, PMM1, CHRM5, CLASP1, WWC2, PRDX6, SCIN, LPA, ASB1, PCDH1, KCNS3, ZNRD2, ITPKC, SETBP1, SLC28A2,
AQP6, FGF18, TOPBP1, COL4A1, DNM1, MB, CDKN2A, TPM1, CD80, ZNF343, WASL, KAT6A, SERPINF2, IGF1, TP53BP2, USP24, CACNB1, TIMM17A, JAK3, ADAM5, CENPO, COX10, EHF, ORAI2, TRD,
AP2B1, TRAPPC3, OLFML3, PRSS8, EIF4G3, PMF1, IGHG1, ASTN1, CDH4, LGR5, CCND1, ZKSCAN3, BARX2, GLI1, CBY1, PI4K2A, CABP5, CD177, GPRASP3, CNGB3, FSTL1, BTN2A3P, THTPA, FILIP1L, BRMS1,
PPP1CB, YIPF4, ARMC9, S100A1, GON4L, PRKG2, DSTNP2, RBM12B-AS1, HOXC13, HOXC5, PIK3R5, FMO4, MPZL2, KHSRP, ZSCAN26, INTS14, KRT85, SUPT4H1, TXNRD2, AKT3, FSCN3, KIR3DX1, GABRG3, RASL12, SOCS6,
SCN7A, PAX8, SLC38A6, KCNQ3, ZNF668, SLC35F2, LRP2, EP300, SMUG1, ESD, ECHDC3, TRAK2, ZNF532, NETO2, THSD4, ATG16L1, NIN, SNX27, DNAJC9, CACNA1F, SORBS1, PRKN, SIRAL2, TEP1, NEUROD4,
POU3F1, ZSCAN9, NCOR1, TXNRD1, RPS4X, TMEM80, SLC2A6, BMP15, EDAR, CTF1, MBL1P, TEX41, TEAD1, RBMS2, GSTA4, TEX13B, GIGYF2, NAA80, AMT, LMAN2L, OR1F2P, NCAM1, APBB1, SMO, CSPG5,
LIMS2, LOC145678, TNFRSF10D, CSN2, TCP11L1, CELF2, CSNK2B, UBQLN3, LOC100507164, CRMP1, GJA1, GDAP2, AOC3, EEF1AKMT3, LRRC1, CCDC87, DRICH1, TRIM58, MLPH, FZD2, NPPB, SH3PXD2A, MEN1, RNASEH2B, TBC1D1,
SNAP25, WFS1, DONSON, ANXA2P3, HRH1, CLUL1, DPF3, POLB, ACKR2, ENTPD5, ZDHHC13, ATP9B, MATK, TRPM6, DMD, KIAA0753, DESI2, SCNN1D, OCA2, TMSB15A, PICALM, ZNF143, GLG1, GNAT3, CHRNA1

Gene list: MAP3K1 knockdown 96h HA1E
